# CPC006 A549 24H-BRD-A41451487-160.0

Organism: Homo sapiens
Source: Enrichr library LINCS L1000 Chem Pert
Set type: genes differentially expressed after treatment with a drug or compound
Resource: https://clue.io/

Up-regulated or higher (77):
AKR1B1, AMDHD2, ANKRA2, APOE, ARHGAP22, ARHGAP28, ARHGEF10, ARHGEF2, ARID4B, ARID5A, ARPC2, ARSD, ASAP3, ASMT, ASPN, ATXN10, BGN, BTF3P11, CAPZA2, CARMIL1, CBLB, CCDC106, CCHCR1, CD244, CDH3,
CEP76, COL1A1, CORO1A, CREM, DDX28, DICER1, DLEC1, DLGAP2, DNAI2, EHD3, EMC7, EOLA1, EZH1, FOXRED2, FSCN1, FSD1, GAPDH, HDAC6, HNF4G, HOMER2, HSP90B1, HSPH1, ID2, IFNGR1, IGHM,
JPT2, KLHL26, KLHL9, LAP3, LOXL1, NPAS2, NPHP4, NRXN2, NUSAP1, PCBD1, PHGDH, PHKB, PKP3, PPARG, PPP1CC, PTMA, RBMS1, SCCPDH, SPEN, STIMATE, TAF4, TAF6, TATDN2, TAX1BP1, TBC1D1,
UBQLN2, VWA7

Down-regulated or lower (100):
- ESRRA (estrogen related receptor alpha)
- CDKN2D (cyclin dependent kinase inhibitor 2D)
- PGM1 (phosphoglucomutase 1)
- ARHGAP35 (Rho GTPase activating protein 35)
- DEGS1 (delta 4-desaturase, sphingolipid 1)
- CD55 (CD55 molecule (Cromer blood group))
- GPRASP3 (G protein-coupled receptor associated sorting protein family member 3)
- CTAG2 (cancer/testis antigen 2)
- BCAP29 (B cell receptor associated protein 29)
- CALU (calumenin)
- CIB2 (calcium and integrin binding family member 2)
- DDX17 (DEAD-box helicase 17)
- RRN3 (RNA polymerase I transcription factor RRN3)
- CD53 (CD53 molecule)
- HOOK2 (hook microtubule tethering protein 2)
- TFDP1 (transcription factor Dp-1)
- DAXX (death domain associated protein)
- ALDH6A1 (aldehyde dehydrogenase 6 family member A1)
- CACNA1I (calcium voltage-gated channel subunit alpha1 I)
- DHRS2 (dehydrogenase/reductase 2)
- EGFR (epidermal growth factor receptor)
- FMO2 (flavin containing dimethylaniline monoxygenase 2)
- ELMO1 (engulfment and cell motility 1)
- TIMM17B (translocase of inner mitochondrial membrane 17B)
- GNRHR (gonadotropin releasing hormone receptor)
- CDK1 (cyclin dependent kinase 1)
- HESX1 (HESX homeobox 1)
- TOR1A (torsin family 1 member A)
- ELF4 (E74 like ETS transcription factor 4)
- ARHGDIB (Rho GDP dissociation inhibitor beta)
- ACKR4 (atypical chemokine receptor 4)
- ZNF862 (zinc finger protein 862)
- ATF4 (activating transcription factor 4)
- ASB1 (ankyrin repeat and SOCS box containing 1)
- LSR (lipolysis stimulated lipoprotein receptor)
- BAD (BCL2 associated agonist of cell death)
- SHC1 (SHC adaptor protein 1)
- ATP8B4 (ATPase phospholipid transporting 8B4 (putative))
- PLEKHH3 (pleckstrin homology, MyTH4 and FERM domain containing H3)
- ABCC6 (ATP binding cassette subfamily C member 6)
- PUM2 (pumilio RNA binding family member 2)
- CD68 (CD68 molecule)
- MBNL1 (muscleblind like splicing regulator 1)
- BLNK (B cell linker)
- CES3 (carboxylesterase 3)
- ANKRD2 (ankyrin repeat domain 2)
- DPP4 (dipeptidyl peptidase 4)
- GABRA4 (gamma-aminobutyric acid type A receptor subunit alpha4)
- ACTB (actin beta)
- CADM4 (cell adhesion molecule 4)
- DNAAF2 (dynein axonemal assembly factor 2)
- BCAT1 (branched chain amino acid transaminase 1)
- BLOC1S1 (biogenesis of lysosomal organelles complex 1 subunit 1)
- RAB27A (RAB27A, member RAS oncogene family)
- ASS1 (argininosuccinate synthase 1)
- BABAM2 (BRISC and BRCA1 A complex member 2)
- BMAL1 (basic helix-loop-helix ARNT like 1)
- GPATCH3 (G-patch domain containing 3)
- C14orf93 (chromosome 14 open reading frame 93)
- MYL9 (myosin light chain 9)
- CYP2D6 (cytochrome P450 family 2 subfamily D member 6 (gene/pseudogene))
- ADAMTS7 (ADAM metallopeptidase with thrombospondin type 1 motif 7)
- IDH3G (isocitrate dehydrogenase (NAD(+)) 3 non-catalytic subunit gamma)
- DPF2 (double PHD fingers 2)
- GART (phosphoribosylglycinamide formyltransferase, phosphoribosylglycinamide synthetase, phosphoribosylaminoimidazole synthetase)
- COL4A6 (collagen type IV alpha 6 chain)
- KYAT3 (kynurenine aminotransferase 3)
- ATP5PD (ATP synthase peripheral stalk subunit d)
- NPR2 (natriuretic peptide receptor 2)
- NENF (neudesin neurotrophic factor)
- DOCK6 (dedicator of cytokinesis 6)
- CDC16 (cell division cycle 16)
- AKT1 (AKT serine/threonine kinase 1)
- CCL18 (C-C motif chemokine ligand 18)
- HIF1AN (hypoxia inducible factor 1 subunit alpha inhibitor)
- GLRX (glutaredoxin)
- ATP5MJ (ATP synthase membrane subunit j)
- CLIC4 (CLIC family member 4)
- ADAR (adenosine deaminase RNA specific)
- ANKRD36BP2 (ankyrin repeat domain 36B pseudogene 2)
- COLQ (collagen like tail subunit of asymmetric acetylcholinesterase)
- ADGRB1 (adhesion G protein-coupled receptor B1)
- GRK3 (G protein-coupled receptor kinase 3)
- BCKDHB (branched chain keto acid dehydrogenase E1 subunit beta)
- AJAP1 (adherens junctions associated protein 1)
- FLAD1 (flavin adenine dinucleotide synthetase 1)
- CNTLN (centlein)
- COL5A1 (collagen type V alpha 1 chain)
- DUSP3 (dual specificity phosphatase 3)
- BAHD1 (bromo adjacent homology domain containing 1)
- STAT5B (signal transducer and activator of transcription 5B)
- CRB1 (crumbs cell polarity complex component 1)
- DHRS7B (dehydrogenase/reductase 7B)
- EFNA4 (ephrin A4)
- BTN3A1 (butyrophilin subfamily 3 member A1)
- CD86 (CD86 molecule)
- AGRN (agrin)
- EPAS1 (endothelial PAS domain protein 1)
- EFCAB11 (EF-hand calcium binding domain 11)
- FGFR1 (fibroblast growth factor receptor 1)
